# Artemether_HS-578T

Organism: Homo sapiens
Source: Harmonizome dataset Tahoe Therapeutics Tahoe 100M Perturbation Atlas
Set type: drug perturbation
Association: gene-drug perturbation associations by differential expression of gene following drug perturbation
Measurement: gene expression by RNA-seq

Artemether perturbation in HS-578T cell line (Tahoe Therapeutics)

Increased expression (100):
- FN1 (fibronectin 1)
- IGFBP3 (insulin like growth factor binding protein 3)
- COL6A3 (collagen type VI alpha 3 chain)
- MYH9 (myosin heavy chain 9)
- PABPC1 (poly(A) binding protein cytoplasmic 1)
- ATP13A3 (ATPase 13A3)
- CANX (calnexin)
- SPOCK1 (SPARC (osteonectin), cwcv and kazal like domains proteoglycan 1)
- SERPINE1 (serpin family E member 1)
- CADM1 (cell adhesion molecule 1)
- HSP90AB1 (heat shock protein 90 alpha family class B member 1)
- TRIO (trio Rho guanine nucleotide exchange factor)
- SOD2 (superoxide dismutase 2)
- CXCL8 (C-X-C motif chemokine ligand 8)
- HSPA5 (heat shock protein family A (Hsp70) member 5)
- FBN1 (fibrillin 1)
- SPAG9 (sperm associated antigen 9)
- FNDC3B (fibronectin type III domain containing 3B)
- POSTN (periostin)
- UBR5 (ubiquitin protein ligase E3 component n-recognin 5)
- HSP90B1 (heat shock protein 90 beta family member 1)
- FXR1 (FMR1 autosomal homolog 1)
- APP (amyloid beta precursor protein)
- LOX (lysyl oxidase)
- TIMP3 (TIMP metallopeptidase inhibitor 3)
- GOLGA4 (golgin A4)
- GNAI3 (G protein subunit alpha i3)
- CALU (calumenin)
- RASA2 (RAS p21 protein activator 2)
- RLF (RLF zinc finger)
- LAMC1 (laminin subunit gamma 1)
- MATR3 (matrin 3)
- EEF1A1 (eukaryotic translation elongation factor 1 alpha 1)
- TMSB4X (thymosin beta 4 X-linked)
- QKI (QKI, KH domain containing RNA binding)
- CSDE1 (cold shock domain containing E1)
- CLINT1 (clathrin interactor 1)
- EEF2 (eukaryotic translation elongation factor 2)
- TFG (trafficking from ER to golgi regulator)
- ANKRD11 (ankyrin repeat domain 11)
- ZNF292 (zinc finger protein 292)
- ZFAND3 (zinc finger AN1-type containing 3)
- ERO1A (endoplasmic reticulum oxidoreductase 1 alpha)
- COPA (coat protein complex I subunit alpha)
- SLC16A1 (solute carrier family 16 member 1)
- NAMPT (nicotinamide phosphoribosyltransferase)
- MARCHF6 (membrane associated ring-CH-type finger 6)
- MLF1 (myeloid leukemia factor 1)
- COL4A1 (collagen type IV alpha 1 chain)
- ADAM17 (ADAM metallopeptidase domain 17)
- SPARC (secreted protein acidic and cysteine rich)
- COL1A2 (collagen type I alpha 2 chain)
- ADAM9 (ADAM metallopeptidase domain 9)
- PPP1R15A (protein phosphatase 1 regulatory subunit 15A)
- MSN (moesin)
- PDE10A (phosphodiesterase 10A)
- DYRK1A (dual specificity tyrosine phosphorylation regulated kinase 1A)
- RBPJ (recombination signal binding protein for immunoglobulin kappa J region)
- YWHAZ (tyrosine 3-monooxygenase/tryptophan 5-monooxygenase activation protein zeta)
- SPTBN1 (spectrin beta, non-erythrocytic 1)
- PICALM (phosphatidylinositol binding clathrin assembly protein)
- ARRDC3 (arrestin domain containing 3)
- TSC22D2 (TSC22 domain family member 2)
- WAC (WW domain containing adaptor with coiled-coil)
- ATP2C1 (ATPase secretory pathway Ca2+ transporting 1)
- ANXA1 (annexin A1)
- PPME1 (protein phosphatase methylesterase 1)
- USP3 (ubiquitin specific peptidase 3)
- RNF145 (ring finger protein 145)
- AZIN1 (antizyme inhibitor 1)
- CLIC4 (CLIC family member 4)
- CCNL1 (cyclin L1)
- TMEM39A (transmembrane protein 39A)
- KMT2E (lysine methyltransferase 2E (inactive))
- PPP2R2A (protein phosphatase 2 regulatory subunit Balpha)
- VCAN (versican)
- ITGA5 (integrin subunit alpha 5)
- COL3A1 (collagen type III alpha 1 chain)
- RERE (arginine-glutamic acid dipeptide repeats)
- CTNNA1 (catenin alpha 1)
- HELZ (helicase with zinc finger)
- CCNY (cyclin Y)
- DSTN (destrin, actin depolymerizing factor)
- KMT2C (lysine methyltransferase 2C)
- COL5A1 (collagen type V alpha 1 chain)
- GFPT1 (glutamine--fructose-6-phosphate transaminase 1)
- PGK1 (phosphoglycerate kinase 1)
- MRTFA (myocardin related transcription factor A)
- MKLN1 (muskelin 1)
- KCNMA1 (potassium calcium-activated channel subfamily M alpha 1)
- PRRC1 (proline rich coiled-coil 1)
- AKT3 (AKT serine/threonine kinase 3)
- SUCO (SUN domain containing ossification factor)
- TOP2B (DNA topoisomerase II beta)
- UBA6 (ubiquitin like modifier activating enzyme 6)
- PCBP2 (poly(rC) binding protein 2)
- RBM39 (RNA binding motif protein 39)
- IQGAP1 (IQ motif containing GTPase activating protein 1)
- UBE2D3 (ubiquitin conjugating enzyme E2 D3)
- JARID2 (jumonji and AT-rich interaction domain containing 2)

Decreased expression (100):
MT2A, GAPDH, TMSB10, FTL, VIM, RPS8, RPL35A, ITGA2, S100A9, RPS6, RPS19, LGALS1, MARCKS, COL1A1, TGFBI, RPL23, IER3, IFI6, RPLP1, MT1X, RPLP2, HLA-B, RPL28, RPL19, RPL37A,
CD44, RPL36, RPS3, RPL12, RPL11, RPL8, UQCRB, RPS20, EXT1, RPS2, RPS11, RPL32, CDH13, ACTG1, RPL26, RPL34, RPS13, RPS16, RPS21, RPL30, ZBTB20, WWTR1, RPS15, STAT1, PTMA,
HMGA2, RPL35, STC1, S100A10, RPS25, TIMP1, RPL9, SH3BGRL3, RPS14, IFITM3, RPL31, RACK1, RPL27, RPS27A, PLOD2, TPT1, ATXN1, RPS12, RRBP1, RPS24, RPS23, PSMA7, ISG15, RPS29, EGR1,
ANTXR2, RPL38, RPS10, RPS5, RPL17-C18orf32, S100A6, SEC61G, RPL5, IFIT3, B2M, IGFBP7, ZBTB38, DCBLD2, RPL18, ANKRD12, GLIS3, RPL7, UBA52, ASPH, PLAUR, PKM, HSP90AA1, HAS2, RPL37, ATP5F1E
